# CUL4B

Organism: Homo sapiens
Source: Harmonizome dataset CM4AI KOLF21J CRISPRi Gene Perturbation Atlas
Set type: gene perturbation
Association: gene-gene perturbation associations by differential expression of gene A following perturbation of gene B
Measurement: gene expression by RNA-seq

cullin 4B. This gene is a member of the cullin family. The encoded protein forms a complex that functions as an E3 ubiquitin ligase and catalyzes the polyubiquitination of specific protein substrates in the cell. The protein interacts with a ring finger protein, and is required for the proteolysis of several regulators of DNA replication including chromatin licensing and DNA replication factor 1 and cyclin E. Multiple transcript variants encoding different isoforms have been found for this gene. [provided by RefSeq, Jul 2008] (NCBI Entrez Gene Database, 8450)

Increased expression (262):
SIX1, HES3, CASP4, RRAD, IQCJ, PAX9, SIGLEC6, RSPO2, ADAD2, KCNRG, TRIM74, SPRR1B, UGT1A8, OR2A42, NXPH4, LAPTM5, ELF4, AGTR1, SRMS, RASL10A, SPOCK2, SLC6A2, COLEC10, LRRTM2, TNFRSF6B,
PRELP, ADAMTSL5, C1orf141, HMX1, ETV2, OIT3, EVPL, TECTB, RNASE1, PRSS22, R3HDML, AMPD1, GHRH, CACNG3, KISS1R, RNF133, MRC1, GMFG, TMEM71, CRX, OCSTAMP, SHE, SPINK14, CRYGC, VSX1,
TAS2R19, CORO6, MYO1A, MMP10, OR9H1, AVPR1A, ST6GALNAC2, ALX4, DUSP8, KRT86, SPRR2A, FIMP1, FMOD, APOBEC3A, IGSF22, GCSAM, ARX, ERVW-1, CPHXL2, TEX53, H2BK1, ACP7, MINDY4B, EZHIP, MEIOSIN,
SPACDR, CABCOCO1, MINAR2, SPACA9, GUCY1A1, REP15, GATA3, SH3TC2, SCRT1, TMEM235, CD79A, CCDC17, KLHL33, PCDHA5, SLFN14, IL12RB1, TBX22, HNF4A, MC1R, C1QL2, SLC12A3, GATA2, TUBA4B, LRRC71, FAM131C,
OPN5, PTH, BLNK, BARX2, S100G, CCR9, NPFF, LOX, VMAC, TMEM132E, GNA15, KRTAP5-10, SIAH3, PIK3IP1, EXTL1, POF1B, ZCCHC12, SAMD5, PALMD, EBF2, KRT14, KRT17, NLRP14, DYTN, HS3ST6,
A3GALT2, HLA-DQA1, UTS2R, SV2B, GRIN3B, DQX1, OR2F1, LYL1, HTR1E, VWA3B, CBX8, MUC17, EMP1, ODF4, ARG1, LAIR1, VWA7, CLRN2, CPSF4L, ANKRD63, SMIM23, KLF4, RNASE11, ISL1, ISL2,
RSPH10B, IL9R, ANGPTL5, CASQ2, GPR150, MFNG, TSPAN19, MAPK8IP2, RTN4RL1, PRAP1, CD86, TICAM1, TMEM86A, LY6G5C, SEZ6L, MZB1, DRC7, IFITM10, SMPD3, TGM6, TTC24, IFNE, TEX38, APOL3, PPEF1,
PTGDR, F13B, NT5C1A, CDH17, ZNF750, IDI2, ACSM1, SLFN12L, ZGLP1, AICDA, LY96, C9orf57, CSF1R, CD28, QRFP, ABCA10, MC5R, NCF2, LOC122539214, ZNF595, EEIG2, CDK20, KCNMB1, SLC24A5, SF3A2,
APPBP2, SMKR1, RIMKLB, TACC3, TAFAZZIN, TMEM164, KMT5A, GABPA, FAM193B, RBSN, TRMT10C, KLHL20, OSBP, ARFGEF3, LYN, SLC35D3, ATP1A4, DISP2, SVBP, ARRDC4, FZD7, ABCA9, CA9, HMGA2, BAP1,
GALNT17, RFK, SLC7A1, DYNLRB1, TBC1D14, CRYGS, NKD2, DLD, NCOA3, EPHA10, CCDC124, GSDMD, ZNF780B, MKNK1, EIF2D, COL4A2, PER1, CRY2, HYCC2, CSMD1, ZFP2, ZNF320, DTNBP1, PCED1B, MIER1,
YPEL1, IFT20, KALRN, STIM2, ST6GALNAC6, HIPK1, ZNF624, PGF, LRRC3B, GEMIN5, WDPCP, HECTD2

Decreased expression (108):
SATL1, PANO1, ST8SIA4, TMEM184A, NRG2, ADAM21, ADRA1A, IL12A, TUBA8, DNAH10, SLC39A12, WNT3A, TRPV6, ITPRID1, NIBAN3, SMTNL2, POU2F3, SEMA3G, LGALS7B, SLC26A7, ZEB2, ARHGAP30, CHCT1, RASL11A, TDRD12,
EXD1, MIEF2, PCDHGA1, P2RX3, TMEM200B, DCDC2B, PAH, PANK4, ADNP2, TAGLN2, JAKMIP2, GINS3, RPS15A, TTYH3, SPC25, FAM184B, ATRX, HHAT, WBP1L, RLIG1, C1QL1, DAPK3, GTPBP2, ZNF124, TOP2B,
CASP3, SUMO3, GPATCH11, FOXK1, PDE10A, TMEM35A, SYT4, SIAE, PLXDC1, MINDY1, GLRA1, GPR82, PCDHB15, TM4SF18, SPATA18, ATP5MF, PPP2R2B, GTPBP6, ALOX12, BTBD18, C12orf60, TBC1D10A, ATP12A, H2AC21, DENND6B,
POLD2, CD63, COL16A1, GALNTL6, IRF9, PPARGC1A, BTN3A2, MBD1, ZNF721, NOTCH3, ZC3H6, NQO2, MIB1, COL14A1, RNPS1, ARF1, MGME1, ZNF101, MPC2, MACIR, C2orf76, ASAP3, TARDBP, SHISAL2B, ABRACL,
BRI3, NAGA, ANKRD16, C8orf76, PIGL, TIMP1, TDRD7, UBA6
